Gene set: CP-320650-01-4382
Species: Homo sapiens
Database: Harmonizome dataset CMAP Signatures of Differentially Expressed Genes for Small Molecules
Set type: small molecule perturbation
Association: gene-small molecule associations by differential expression of gene following small molecule perturbation
Measurement: gene expression by microarray

Increased expression (98):
- ABO (ABO, alpha 1-3-N-acetylgalactosaminyltransferase and alpha 1-3-galactosyltransferase)
- AP1S1 (adaptor related protein complex 1 subunit sigma 1)
- APOC1 (apolipoprotein C1)
- ATN1 (atrophin 1)
- ATP2B4 (ATPase plasma membrane Ca2+ transporting 4)
- BAX (BCL2 associated X, apoptosis regulator)
- BCL2L10 (BCL2 like 10)
- CARD9 (caspase recruitment domain family member 9)
- CD58 (CD58 molecule)
- CDK13 (cyclin dependent kinase 13)
- CDK18 (cyclin dependent kinase 18)
- CHRNB3 (cholinergic receptor nicotinic beta 3 subunit)
- CHST2 (carbohydrate sulfotransferase 2)
- CPA4 (carboxypeptidase A4)
- CR1 (complement C3b/C4b receptor 1 (Knops blood group))
- CSTF2T (cleavage stimulation factor subunit 2 tau variant)
- CYP1A1 (cytochrome P450 family 1 subfamily A member 1)
- DGCR8 (DGCR8 microprocessor complex subunit)
- ECE1 (endothelin converting enzyme 1)
- ECM1 (extracellular matrix protein 1)
- EFS (embryonal Fyn-associated substrate)
- EMCN (endomucin)
- EMSY (EMSY transcriptional repressor, BRCA2 interacting)
- EN2 (engrailed homeobox 2)
- ENTPD4 (ectonucleoside triphosphate diphosphohydrolase 4)
- EPM2A (EPM2A glucan phosphatase, laforin)
- FAM30A (family with sequence similarity 30 member A)
- FGF6 (fibroblast growth factor 6)
- FMO5 (flavin containing dimethylaniline monoxygenase 5)
- FRZB (frizzled related protein)
- G6PC2 (glucose-6-phosphatase catalytic subunit 2)
- GABBR1 (gamma-aminobutyric acid type B receptor subunit 1)
- H1-3 (H1.3 linker histone, cluster member)
- HBB (hemoglobin subunit beta)
- HCN2 (hyperpolarization activated cyclic nucleotide gated potassium and sodium channel 2)
- HFE (homeostatic iron regulator)
- HIC2 (HIC ZBTB transcriptional repressor 2)
- HIRA (histone cell cycle regulator)
- HNRNPA0 (heterogeneous nuclear ribonucleoprotein A0)
- HP (haptoglobin)
- ICOSLG (inducible T cell costimulator ligand)
- ITGA2B (integrin subunit alpha 2b)
- ITGA7 (integrin subunit alpha 7)
- ITGAM (integrin subunit alpha M)
- JUN (Jun proto-oncogene, AP-1 transcription factor subunit)
- KCNK12 (potassium two pore domain channel subfamily K member 12)
- KDM4B (lysine demethylase 4B)
- KMT2A (lysine methyltransferase 2A)
- LIMK1 (LIM domain kinase 1)
- LMNB1 (lamin B1)
- LRRFIP1 (LRR binding FLII interacting protein 1)
- LYZL6 (lysozyme like 6)
- MBD2 (methyl-CpG binding domain protein 2)
- MIER2 (MIER family member 2)
- MPP1 (MAGUK p55 scaffold protein 1)
- MUC3B (mucin 3B, cell surface associated)
- MXD4 (MAX dimerization protein 4)
- NHERF2 (NHERF family PDZ scaffold protein 2)
- NOS1AP (nitric oxide synthase 1 adaptor protein)
- NR2E3 (nuclear receptor subfamily 2 group E member 3)
- NR4A1 (nuclear receptor subfamily 4 group A member 1)
- OR10J1 (olfactory receptor family 10 subfamily J member 1)
- PCDHGA8 (protocadherin gamma subfamily A, 8)
- PHF20L1 (PHD finger protein 20 like 1)
- PIP5K1A (phosphatidylinositol-4-phosphate 5-kinase type 1 alpha)
- PPP3R1 (protein phosphatase 3 regulatory subunit B, alpha)
- PTPRM (protein tyrosine phosphatase receptor type M)
- RABGAP1 (RAB GTPase activating protein 1)
- RPS6KA2 (ribosomal protein S6 kinase A2)
- SARM1 (sterile alpha and TIR motif containing 1)
- SCUBE3 (signal peptide, CUB domain and EGF like domain containing 3)
- SERHL2 (serine hydrolase like 2)
- SH3GL3 (SH3 domain containing GRB2 like 3, endophilin A3)
- SHOX2 (SHOX homeobox 2)
- SIM2 (SIM bHLH transcription factor 2)
- SIRT4 (sirtuin 4)
- SLC15A1 (solute carrier family 15 member 1)
- SLC35D1 (solute carrier family 35 member D1)
- SLC6A3 (solute carrier family 6 member 3)
- SLC6A6 (solute carrier family 6 member 6)
- SLC7A8 (solute carrier family 7 member 8)
- SMG1 (SMG1 nonsense mediated mRNA decay associated PI3K related kinase)
- SOX15 (SRY-box transcription factor 15)
- SPTBN1 (spectrin beta, non-erythrocytic 1)
- STARD8 (StAR related lipid transfer domain containing 8)
- TAF1 (TATA-box binding protein associated factor 1)
- TAS2R4 (taste 2 receptor member 4)
- TBX3 (T-box transcription factor 3)
- TCF25 (TCF25 ribosome quality control complex subunit)
- TNFRSF25 (TNF receptor superfamily member 25)
- TRPC4 (transient receptor potential cation channel subfamily C member 4)
- UGT2B15 (UDP glucuronosyltransferase family 2 member B15)
- USP2 (ubiquitin specific peptidase 2)
- USP22 (ubiquitin specific peptidase 22)
- USP53 (ubiquitin specific peptidase 53)
- YTHDC2 (YTH N6-methyladenosine RNA binding protein C2)
- ZNF236 (zinc finger protein 236)
- ZNF358 (zinc finger protein 358)

Decreased expression (96):
ABCA7, ANKRD2, APOC4, ATP10D, AUTS2, BRINP2, C11orf16, C1orf54, CCDC134, CD79B, CHST8, CPLANE2, CYP17A1, CYP7B1, DDX51, DLK2, DNAI7, DNAJA4, DYSF, ELAPOR1, EPN1, FFAR2, FGF22, FKRP, FSHB,
FSTL1, GABRD, GABRR2, GALR2, GCNT2, GNAT2, GPATCH2L, GPR143, GSTT4, H2BC17, HCG4, HIVEP3, HTR1F, IDI2-AS1, IFI27, IL12RB1, IL2, IL2RG, INPP1, ISL1, KERA, KLHL25, KRT83, LGALS9, LRRTM2,
LTBP2, MACF1, MADCAM1, MAL, MAP3K8, MMP3, MXRA8, NAALAD2, NAG18, NOL12, NRTN, NTF3, ODAD2, OPRPN, PAK6, PARP11, PCDHGB6, PDPR, PIK3R5, PIPOX, PRAMEF10, PSAT1, PTX3, PWAR5, RAB3A,
RPS4Y1, RUSC2, S100A7, SAMHD1, SAYSD1, SECTM1, SLC5A5, SNCAIP, SPTBN2, SULT1B1, TBC1D2, TCN1, TM4SF5, TONSL, TRIM68, USP27X, VIPR1, ZFHX4, ZMAT4, ZNF41, ZNF711
